Organism: Rattus norvegicus
Source: Enrichr library DrugMatrix
Set type: genes differentially expressed in rat or human cells and tissues after a compound
Resource: https://ntp.niehs.nih.gov/drugmatrix/

Up-regulated or higher (310):
Aacs, Abat, Abcc6, Abhd2, Abhd8, Abi1, Abtb1, Acaa1b, Acaa2, Acadl, Acads, Acss2, Acta2, Adh4, Aif1, Akap17a, Akap8l, Akr1a1, Alad, Amfr, Amigo3, Ap2m1, Apcs, Apoa1, Apoa2,
Apoe, Arl2bp, Asgr1, Asgr2, Asic3, Atg101, Atp5f1d, Bmp1, Bsg, Btg2, Bud31, C1qb, C1s, C2, C3, C4bpa, C4bpb, C5h1orf50, C9, Ca5a, Carhsp1, Cavin3, Cbs, Ccs, Cd74,
Cdo1, CES5, Cideb, Comt, Comtd1, Cope, Copz1, Cox14, Cox19, Cox7a2l, Cpn1, Cpt1a, Crat, Crym, Csad, Ctsf, Ctsl, Cuta, Cxxc5, Cyb5b, Cyp1a2, Cyp2a2, Cyp2c6, Cyp51, Cyp7a1,
Cyp8b1, D2hgdh, Dcxr, Ddx24, Decr1, Dhrs3, Dnajc3, Dnpep, Dohh, Dph3, Dsp, Eef1b2, Eef2, Eif3g, Eif4a1, Eif4ebp1, Emc3, Ephx2, Erp29, Exosc4, F10, Fabp1, Fads1, Fads2, Fam162a,
Fam32a, Fbxw5, Fcgrt, Fcna, Fdft1, Fetub, Flna, Fmo1, Fth1, Fuca1, Gabarap, Gadd45a, Gadd45gip1, Ghdc, Gjb1, Glul, Gmppa, Gpx3, Grhpr, Gsta2, Gsta3, Gstp1, Gstt1, Gstt3, Haao,
Hexa, Hp, Hsd17b6, HSD3B, Hsd3b7, Hspa13, Id4, Idi1, Isyna1, Itih3, Itih4, Jade1, Jtb, Katnbl1, Kcna2, Kctd6, Khk, Lamp1, Lamtor2, Laptm4b, Lhpp, Lrrc42, Lsr, Lss, Lyplal1,
Mbd3, Mfge8, Mgat1, Mlycd, Mpnd, Mpst, Mrpl27, Mrpl28, Mrpl30, Mrpl43, Mrpl9, Mrps5, Msmo1, Mtarc2, Mterf4, Mvd, Mvk, Mxd4, Naxd, Naxe, Ncln, Ndufb11, Ndufb7, Ndufb8, Ndufs7,
Nfe2, Nop53, Npc2, Nr1h3, Nr1h4, Nubp1, Nupr1, Oaf, Orm1, Os9, Osgin1, P2ry2, Pabir1, Park7, Pbld1, Pccb, Pcyt2, Pdia3, Pecr, Pemt, Perp, Pgap2, Pigr, Pip4p1, Plbd2,
Pmm2, Pmvk, Pc, Pop5, Popdc2, Ppdpf, Ppp1ca, Ppp1r3c, Prdx4, Proc, Prodh2, Prph, Psma4, Psma6, Psmb10, Psmd13, Psmd3, Psmd4, Psme1, Pxmp2, Rbis, Rbp1, Rdh11, Retsat, Rex1bd,
Rfc1, RGD1561181, RGD1564906, RGD1565157, Rhog, Rnase4, Rnaset2, Rnd2, Rnf128, Rpl10, Rpl10a, Rpl12, Rpl21, Rpl32, Rpl39, Rpl6, Rps10, Rps11, Rps15, Rps17, Rps19, Rps20, Rps3a, Rps5, Rps6,
Rps8, Rpsa, Rrbp1, Rrp7a, S100a16, S100a4, Sc5d, Sdc2, Sdf2l1, Sdf4, Secisbp2l, Sephs2, Serpina10, Serpina11, Serpini2, Sertad1, Shmt2, Sigmar1, Slc22a7, Slc25a25, Snrnp25, Snx5, Sod1, Sparc, Spp2,
St3gal6, Stard10, Stbd1, Sult2a1, Tagln, Tgm2, Timm8a1, Tln2, Tmed9, Tmem11, Tmem176a, Tmem254, Tmem97, Tpm2, Tprg1l, Tpt1, Trappc5, Trappc6a, Triobp, Tst, Ttc19, Tyrobp, Ubxn6, Urah, Urod,
Use1, Usp18, Vegfa, Vim, Vtn, Wfdc2, Xylb, Yipf1, Zeb1, Zfp36l1

Down-regulated or lower (290):
Aadac Aadat Abca8a Abcb11 Acadm Acadvl Ace Acly Acsl4 Acy1 Adh1c Adora3 Adra2b Adtrp Auh Ahcy Aifm1 Akr1c14 Akr1d1 Alb Alcam Aldh3a2 Ammecr1l Apoa5 Araf
As3mt Atp5f1a Atp5mc1 Atp5mc2 Atp5mc3 Atp5mf Atp6v0b Atp6v1h Azgp1 Baat Babam2 Bckdhb Bkgd Bri3 Btf3 Bzw1 C18h18orf32 C1h19orf12 C1qbp Ca3 Capn15 Ccl6 Cd14 Cdc50a Cenpi
Cept1 Chst10 Cib2 Cisd1 Clpx Cmbl Cmc1 Cmpk1 Cnot8 Cox5a Cox7b Cp Cpb2 Crem Cth Ctsc Ctsh Cul3 Cyb5a Cycs Cyp2c11 Cyp2c22 Cyp2e1 Cyp2f4 Cyp3a18
Cyp3a23-3a1 Cyp4f6 Ddc Dexi Dgat2 Uox Dpys Dstn Dus1l Dync1i2 Ebp Echs1 Eci3 Eif4g2 Eif5 Eif5b-ps1 Emc2 Enpp3 Esd Ethe1 Faap24 Fabp7 Fam120a Fasn Fgb
Fmo3 Ftcd Furin Fyttd1 Gamt Gbe1 Gc Gfm1 Gldc Gls2 Gnb1 Gnmt Gnpnat1 Gstm1 Hacl1 Hadh Hadhb Hao2 Hibadh Hmga2 Hnrnpk Hrg Hspa5 Hspa8 Hspb8
Hspe1 Htra1 Ibsp Icam1 Immt Inhbe Insig2 Irf2bpl Isca2 Itpa Ivd Kdelr2 Klf9 Pnp Lcat Ldha Lman1 LOC100125365 LOC120101643 LOC679725 LOC685548 LOC690768 Lrp1 Ltap1 Lypla1
Mag Mal2 Maob Map2k5 Marchf6 Mcee Mgat4b Mgst1 Micos10 Mpc1 Mrpl15 Mrpl32 Mrps7 Msrb1 Mtch2 Ndfip1 Ndufa5 Ndufv2 Nedd8 Nipsnap1 Nit1 Nit2 Nnt Notch2 Nptxr
Nrep Nsdhl Nsun2 Nudt4 Osbpl9 Otc P4hb Pah Pcbp1 Pcca Pdlim1 Pfdn1 Pfkfb1 Pgam1 Pgap6 Pgk1 Pgm2 Pgrmc1 Phb2 Pitpnb Pklr Pmpca Pole4 Pon1 Pon2
Ppa1 Ppp1cb Prdx1 Prodh1 Psma5 Psmb3 Psmc2 Psmd2 Puf60 Rab11a Rab5if Ran Rarres2 Rbbp7 Rdh7 RGD1309362 RGD1565889 Rida Rmnd5a Rpl23 Rpl35a RT1-Da Sar1b Scp2 Sdhb
Sdhd Selenop Serp1 Serpina3c Serpina3m Serpina3n Serpind1 Serping1 Sert1 Slc10a1 Slc16a1 Slc22a1 Slc25a30 Slc37a4 Slc38a2 Slco2b1 Smad5 Smim14 Snx3 Sod2 Spcs3 Sptbn1 Stac3 Stmn1 Suclg1
SULT1C1 Sult1e1 Sumo3 Sypl1 Tacr1 Tcp1 Tfrc Tgoln2 Tm9sf2 Tmed10 Tmed2 Tmed7 Tmem126a Tmem135 Tmem14c Tmem205 Tmem223 Tmem256 Tmpo Tram1 Tsku Tspan12 Ttc13 Ttn Tubb4b
Txn1 Txndc12 Txnip Ubl3 Ubqln1 Ugdh Ugp2 UGT1A6 Ugt2b15 Uqcrc2 Uso1 Vkorc1 Vmp1 Vps25 Zfp354a

Set: Chlortetracycline-1500 mg/kg in CMC-Rat-Liver-1d
